# BRD-K87909389_alvocidib_SKBR3_24_h_1.11_um

Organism: Homo sapiens
Source: Harmonizome dataset LINCS L1000 CMAP Signatures of Differentially Expressed Genes for Small Molecules
Set type: small molecule perturbation
Association: gene-small molecule associations by differential expression of gene following small molecule perturbation
Measurement: gene expression by L1000 assay

Increased expression (117):
- STK26 (serine/threonine kinase 26)
- ZSCAN18 (zinc finger and SCAN domain containing 18)
- KCTD12 (potassium channel tetramerization domain containing 12)
- XIST (X inactive specific transcript)
- IL2RG (interleukin 2 receptor subunit gamma)
- ROBO1 (roundabout guidance receptor 1)
- FHL1 (four and a half LIM domains 1)
- CORO1A (coronin 1A)
- PLBD1 (phospholipase B domain containing 1)
- AUTS2 (activator of transcription and developmental regulator AUTS2)
- TTC3 (tetratricopeptide repeat domain 3)
- C6orf62 (chromosome 6 open reading frame 62)
- G0S2 (G0/G1 switch 2)
- OSMR (oncostatin M receptor)
- CACNA1A (calcium voltage-gated channel subunit alpha1 A)
- VWA5A (von Willebrand factor A domain containing 5A)
- RBP4 (retinol binding protein 4)
- MXRA7 (matrix remodeling associated 7)
- DAB2 (DAB adaptor protein 2)
- MGP (matrix Gla protein)
- FAM8A1 (family with sequence similarity 8 member A1)
- HTRA1 (HtrA serine peptidase 1)
- HCLS1 (hematopoietic cell-specific Lyn substrate 1)
- ITM2A (integral membrane protein 2A)
- TNFAIP3 (TNF alpha induced protein 3)
- ICAM1 (intercellular adhesion molecule 1)
- CADM1 (cell adhesion molecule 1)
- BID (BH3 interacting domain death agonist)
- SKAP2 (src kinase associated phosphoprotein 2)
- PIK3R1 (phosphoinositide-3-kinase regulatory subunit 1)
- DMD (dystrophin)
- SST (somatostatin)
- MXRA5 (matrix remodeling associated 5)
- FN1 (fibronectin 1)
- TPBG (trophoblast glycoprotein)
- IFITM1 (interferon induced transmembrane protein 1)
- FCHO1 (FCH and mu domain containing endocytic adaptor 1)
- EPB41L2 (erythrocyte membrane protein band 4.1 like 2)
- ITGB2 (integrin subunit beta 2)
- PBX3 (PBX homeobox 3)
- STC1 (stanniocalcin 1)
- SERPINF1 (serpin family F member 1)
- IGHD (immunoglobulin heavy constant delta)
- ARHGDIB (Rho GDP dissociation inhibitor beta)
- MAOB (monoamine oxidase B)
- CHI3L1 (chitinase 3 like 1)
- PER1 (period circadian regulator 1)
- FKBP5 (FKBP prolyl isomerase 5)
- ACOT13 (acyl-CoA thioesterase 13)
- ZIC1 (Zic family zinc finger 1)
- PLOD2 (procollagen-lysine,2-oxoglutarate 5-dioxygenase 2)
- CAPG (capping actin protein, gelsolin like)
- CD84 (CD84 molecule)
- RGS5 (regulator of G protein signaling 5)
- CAV2 (caveolin 2)
- ITGAV (integrin subunit alpha V)
- ZNF91 (zinc finger protein 91)
- GSN (gelsolin)
- RCBTB2 (RCC1 and BTB domain containing protein 2)
- GATM (glycine amidinotransferase)
- MEF2C (myocyte enhancer factor 2C)
- COL1A2 (collagen type I alpha 2 chain)
- SCARB2 (scavenger receptor class B member 2)
- STC2 (stanniocalcin 2)
- MARCHF6 (membrane associated ring-CH-type finger 6)
- IGF2BP3 (insulin like growth factor 2 mRNA binding protein 3)
- ADA (adenosine deaminase)
- TCEAL9 (transcription elongation factor A like 9)
- 1060P11.3
- EIF1AX (eukaryotic translation initiation factor 1A X-linked)
- FAM107A (family with sequence similarity 107 member A)
- KDELR3 (KDEL endoplasmic reticulum protein retention receptor 3)
- HP (haptoglobin)
- TXNIP (thioredoxin interacting protein)
- POSTN (periostin)
- ASAP2 (ArfGAP with SH3 domain, ankyrin repeat and PH domain 2)
- ANKRD36B (ankyrin repeat domain 36B)
- IGFBP3 (insulin like growth factor binding protein 3)
- THBS4 (thrombospondin 4)
- TLE2 (TLE family member 2, transcriptional corepressor)
- CCL4 (C-C motif chemokine ligand 4)
- CXCL9 (C-X-C motif chemokine ligand 9)
- GSDME (gasdermin E)
- EIF5A (eukaryotic translation initiation factor 5A)
- ZNF331 (zinc finger protein 331)
- BLNK (B cell linker)
- FOXC1 (forkhead box C1)
- QPRT (quinolinate phosphoribosyltransferase)
- FEZ1 (fasciculation and elongation protein zeta 1)
- RHOBTB3 (Rho related BTB domain containing 3)
- SRPRA (SRP receptor subunit alpha)
- EPHA3 (EPH receptor A3)
- GLUL (glutamate-ammonia ligase)
- GOLIM4 (golgi integral membrane protein 4)
- ADD3 (adducin 3)
- HACD1 (3-hydroxyacyl-CoA dehydratase 1)
- SMC1A (structural maintenance of chromosomes 1A)
- MMP9 (matrix metallopeptidase 9)
- PAM (peptidylglycine alpha-amidating monooxygenase)
- COL6A1 (collagen type VI alpha 1 chain)
- KLF9 (KLF transcription factor 9)
- AP3S1 (adaptor related protein complex 3 subunit sigma 1)
- HOXA5 (homeobox A5)
- ERBB4 (erb-b2 receptor tyrosine kinase 4)
- ABCA1 (ATP binding cassette subfamily A member 1)
- LOX (lysyl oxidase)
- CFB (complement factor B)
- TSPAN1 (tetraspanin 1)
- SLC16A1 (solute carrier family 16 member 1)
- SCD (stearoyl-CoA desaturase)
- CEP70 (centrosomal protein 70)
- CTSB (cathepsin B)
- ECHDC1 (ethylmalonyl-CoA decarboxylase 1)
- TF (transferrin)
- ALDH5A1 (aldehyde dehydrogenase 5 family member A1)
- LRRC17 (leucine rich repeat containing 17)
- CCN2 (cellular communication network factor 2)

Decreased expression (93):
CACNA1D, HSPA1A, CYB561, ALCAM, CALML3, PCNA, DNAJB1, CCND1, DIPK1A, ORC1, ICMT, MRPS16, RRM2, TIMM9, TACSTD2, CDC20, NAA38, CSE1L, SLC7A1, EIF1AY, EXT1, EEF1D, ZMIZ1, TXLNA, AQP3,
MED24, DDX3Y, PCLAF, CEACAM5, NUP62, SCAND1, OPN3, NVL, CCT3, HSP90AA1, LIMCH1, ADO, MSMB, DEGS1, CA2, TOX3, CEP15, MTHFD2, KDM5D, NPY, CEACAM1, BLCAP, DHCR24, MELK, S100A7,
PSMA7, MMP11, ST7, PNP, KRT7, INHBB, UBE3C, RAE1, CALM1, S100A9, DNAJA3, TYMS, KRT15, CANT1, RPS4Y1, MSL1, HSPA8, TXNRD1, TOP2A, NOP56, XBP1, CXCL12, CASC3, CDK1, JPT2,
KRT23, MARCKS, CSTF1, UBE2C, ATP1B1, GCH1, B4GALT5, MKNK2, SLC24A3, CDC25B, SRSF6, GYG1, SCGB2A2, KRT14, H2AZ1, JPT1, PPP3CB, ZNF217
